Screen: Increased sensitivity to drug in AsPC-1, Gemcitabine 3.2 μmol/L
Species: Homo sapiens
Database: BioGRID ORCS
Description: Deletion of hit genes results in increased sensitivity to gemcitabine
Cells: AsPC-1 (Pancreatic Adenocarcinoma Cell Line)
Setup: Drug Exposure, 16 Days, Gemcitabine 3.2 μmol/L
Phenotype: response to chemicals
Library: RxG library (CRISPRn, knockout, Cas9)
Format: Pool, negative selection
Genes scored: 996
Analysis: MaGeCK
Hit criterion: Score.3 (FDR) < 0.1
Study: Thummuri D (2022), PMID 34667112

Hits (7):
- BCL2L1 (BCL2 like 1): MaGeCK Score 1.05e-08
- PTEN (phosphatase and tensin homolog): MaGeCK Score 5.41e-08
- CREBBP (CREB binding lysine acetyltransferase): MaGeCK Score 5.53e-06
- ATP1A1 (ATPase Na+/K+ transporting subunit alpha 1): MaGeCK Score 1.01e-05
- CES1 (carboxylesterase 1): MaGeCK Score 7.81e-05
- RRM2 (ribonucleotide reductase regulatory subunit M2): MaGeCK Score 0.000111
- STAG2 (STAG2 cohesin complex component): MaGeCK Score 0.000161
